# STK25 knockdown 96h PC3

Organism: Homo sapiens
Source: Enrichr library L1000 Kinase and GPCR Perturbations
Set type: genes differentially expressed after knockdown, knockout, mutation or overexpression of the named gene
Resource: https://clue.io/

Up-regulated or higher (300):
AANAT, ACHE, ACOX3, AFG2B, ALLC, ALPG, AMACR, ANO2, APOL5, ARCN1, ARHGEF4, ARID3A, ARPIN, ATP6V1G2, ATPAF2, AVPR2, BBS9, BDKRB1, BDKRB2, BEGAIN, BET1L, BMP10, BMP3, BORCS8, BTC,
BTRC, C19orf73, CACNA1G, CADPS, CARD14, CBLB, CCDC177, CCKAR, CDH15, CDK13, CDON, CELF3, CFTR, CHAT, CHRM2, CHRNA4, CISD1, CLCN4, CMA1, CMKLR2, CNGB1, CNOT4, CNTNAP3B, COPE, CRYBB3,
CRYBG2, CRYGB, CYP2U1, DDX51, DGCR11, DHX34, DLX4, DNAH17, DSCR4, DUSP21, EML2, EMX1, ENTPD6, ENTPD7, EPB41L4A, EPHA5, EPHB1, EPN3, EPO, ESS2, ETV3, ETV7, F2RL2, FAM106A, FAM110D,
FAM182B, FAM224A, FBXW10B, FCGR1A, FGF18, FKRP, FLJ20712, FLJ42627, FMO6P, FOXC2, FRMD4A, FRMD4B, FUT1, FUT2, GAB1, GABRA3, GALR1, GCM1, GCNT4, GFM1, GFRA2, GGCX, GNAS, GOLGA8G, GOSR2,
GP5, GPR173, GPR21, GPR4, GPR85, GRIA4, GRIK4, GRK1, GRK4, GUCY1A2, H2AC14, H4C4, H4C8, HES1, HS3ST3B1, HSD17B3, HTR3B, HTR6, IAPP, IFNA1, IFNA2, IFNW1, IL23A, INE1, KCNA1,
KCNB2, KCNQ4, KIR2DL1, KIR3DL1, KLRA1P, KMT2D, KNOP1, KRT35, KRT83, LGALS13, LINC01587, LOC100288594, LOC100507284, LOC389906, LOC729164, LPAR4, LRP10, LZTS1, MAG, MAGEC3, MAGI1, MAP2K7, MAP3K13, MAPRE3, MARK3,
MAU2, MEAK7, MED9, MEF2D, MGC4859, MIR622, MMP26, MOG, MPHOSPH10, MRPS12, MTNR1A, NCR2, NECTIN1, NEU2, NEUROD2, NEUROG3, NFATC4, NFS1, NGDN, NHLH2, NOSIP, NOX3, NPVF, NPY4R, NYX,
OPRD1, OR10H2, OR11A1, OR1A2, OR3A2, OR3A3, OR51E2, OR7A10, OR7E19P, OSBPL7, OTOF, P2RY4, PAX1, PAX4, PCDHA6, PCDHGA1, PCDHGA11, PCSK6, PDE6A, PDGFB, PDIA2, PDZD7, PKD1L1-AS1, PKDREJ, PLA2R1,
PLAAT2, PLSCR2, PMS2P4, PNLIPRP2, PPBPP2, PPFIBP2, PPP1R13B, PPP2R2B, PPY, PRDM5, PRR14L, PRSS22, PSG11, PTPN21, PURG, RAPGEF3, REM1, RING1, RIT2, RND2, RNF17, RPS20, RPS28, RRH, RSPH14,
S1PR5, SAA3P, SEC14L3, SEMA7A, SEPTIN4, SHANK1, SHH, SIGLEC8, SIK2, SIK3, SLC12A3, SLC16A10, SLC19A4P, SLC24A2, SLC5A6, SLC9A3, SMAD5-AS1, SMAD6, SMIM14, SNRNP35, SNX13, SP3P, SPATA2, SRPX2, ST14,
STS, TADA2A, TAF4, TAS2R9, TBKBP1, TBX1, TBX4, TCP10L3, TDRD1, TENM4, TERF2IP, TGFBR1, TIMM17B, TLL2, TMEM115, TMEM120B, TMEM127, TMEM9B, TP53AIP1, TP63, TRIM3, TRIM62, TRMT44, TRPM3, TRPM8,
TSBP1, TTC9, TUBA1C, UBE4A, UBTF, UCN, UCP1, ULK4, UPK2, VIPR2, VPS11, VPS50, VPS53, VSX1, WRNIP1, ZBTB7A, ZC3H15, ZFTRAF1, ZNF221, ZNF234, ZNF44, ZNF440, ZNF613, ZNF696, ZXDB

Down-regulated or lower (300):
ABCC9, ABI2, ABO, ACE, ACTG1, ADAM18, ADAM22, ADAM3A, ADAM5, ADAMTS20, ADCYAP1R1, AHCTF1, AKAP4, AMBRA1, ANGPT4, ANKEF1, ANKRD26, ANKS1B, AOC4P, ARR3, ART1, ASIC2, ATG4B, ATP11A, AXIN1,
BRCA2, BRSK2, CACNB2, CACNG5, CAMK2A, CAPN10, CASP10, CCHCR1, CCNB1, CDC25C, CDC45, CEP41, CETN1, CHM, CHRNB3, CIITA, CNDP2, CNGB3, CNTN5, COMMD4, CPLX2, CROCC, CTNNA3, CYLC1, CYP20A1,
CYP2A7P1, DCAF1, DCAKD, DENND6B, DGKE, DGKQ, DLGAP2, DLX6, DNAJC28, DNPEP, DTYMK, DUX4L8, E2F4, EEF1A1, EFR3B, ENOPH1, ENOX2, EPOR, ERC1, ERCC4, ESPL1, ESR1, EXOSC1, EXOSC8, EYA3,
FAM120C, FAM204A, FAM66D, FANCI, FGF21, FLT4, FOXD3, FSTL4, G3BP1, GARNL3, GDNF, GEMIN7, GFRA3, GLE1, GLP1R, GNPDA1, GPATCH4, GPR50, GPR52, GPR75, H1-1, H4C13, HAUS5, HDAC3, HECW1,
HEYL, HJURP, HLA-DOA, HMG20B, HMGXB3, HNF1A, HNRNPA2B1, HNRNPA3P1, HOXC11, HSD17B10, HUWE1, HYDIN, IFNA6, IFT38, IGHG1, IKBKG, IL17RC, INPP5B, INVS, IREB2, IRS4, ITGB1, JPH3, KALRN, KCNA2,
KCNA4, KCNC3, KCNH1, KIAA0087, KIAA0319, KIAA1654, KIF25-AS1, KIF26B, KIR3DX1, KLKB1, LBX1, LIMK1, LLPH, LOC100130331, LOC100131298, LOC57399, LOC730227, LONRF3, LRIT1, LRRC37BP1, LY6G6E, MAGOH2P, MANEA, MAP3K12, MAS1,
MCF2, MCM3AP, MIR600HG, MPHOSPH9, MRNIP, MRPS18C, MT4, MTNR1B, MXD3, MYO7B, N4BP2L2-IT2, NAG18, NCAPH2, NKX6-1, NOS1, NPHP1, NPY2R, NUP188, NUP85, OCLM, OPRM1, OR12D2, OR1A1, OR7C2, OSGIN2,
PAK2, PAX3, PBOV1, PCDHA2, PCDHA5, PCDHB1, PCDHGB5, PCYT1B, PDE12, PDE6B, PFKFB4, PGGT1B, PHLPP2, PIAS2, PIWIL1, PKD2L2, PLA2G6, PLAC4, PMCHL1, POLE, POLR2D, PPEF2, PPFIA2, PPIAL4A, PPP1R2C,
PPP1R7, PRAMEF11, PRDM13, PRDM9, PRKCG, PRMT8, PSIP1, PTGDR2, PTGER3, PTPRJ, PTTG2, QSER1, QTGAL, RACGAP1, RAD54L, RASGRF1, RBM12B-AS1, REEP2, RFX3, RGR, RHO, RIPK1, RMND5B, RPAIN, RPL21,
RPL23A, RPL32, RPL41, RPS10, RPS12, RPS18, RPS3A, RPS4X, RPS7, RTEL1, RUNX2, RXFP3, SARDH, SBNO1, SCAND2P, SCN5A, SCNN1G, SLC14A2, SLC25A40, SLC4A10, SLC5A4, SLC66A1, SLC6A5, SMAD4, SMC1A,
SMIM2, SPPL2B, SRY, STARD8, STK25, SUV39H1, SZT2, TAB1, TBL1Y, TBX10, TBX6, TECTA, TEX11, TEX13B, TEX28, THAP3, THAP4, THPO, TIMELESS, TKFC, TLK1, TMEM151B, TMEM209, TPGS2, TRAV8-3,
TRBC2, TROAP, TTC22, TUBGCP2, USP20, VPS13A, VPS39, WDR55, XCR1, XYLB, YWHAH-AS1, ZBTB25, ZBTB33, ZBTB6, ZFY, ZIC4, ZKSCAN5, ZNF235, ZNF236, ZNF280B, ZNF391, ZNF442, ZNF639, ZNF770, ZNF79
